Organism: Homo sapiens
Source: Harmonizome dataset LINCS L1000 CMAP Signatures of Differentially Expressed Genes for Small Molecules
Set type: small molecule perturbation
Association: gene-small molecule associations by differential expression of gene following small molecule perturbation
Measurement: gene expression by L1000 assay

Increased expression (45):
- 1060P11.3
- ADD3 (adducin 3)
- APOBEC3B (apolipoprotein B mRNA editing enzyme catalytic subunit 3B)
- BCAT1 (branched chain amino acid transaminase 1)
- C2CD5 (C2 calcium dependent domain containing 5)
- CADM1 (cell adhesion molecule 1)
- CALML5 (calmodulin like 5)
- CCL19 (C-C motif chemokine ligand 19)
- CCN1 (cellular communication network factor 1)
- CDC20 (cell division cycle 20)
- CHN1 (chimerin 1)
- CLDN8 (claudin 8)
- COCH (cochlin)
- COL11A1 (collagen type XI alpha 1 chain)
- CST1 (cystatin SN)
- CXADR (CXADR cell adhesion molecule)
- DMAC2L (distal membrane arm assembly component 2 like)
- GPM6B (glycoprotein M6B)
- GRIA2 (glutamate ionotropic receptor AMPA type subunit 2)
- HHEX (hematopoietically expressed homeobox)
- HSPA2 (heat shock protein family A (Hsp70) member 2)
- KIF14 (kinesin family member 14)
- PDE4B (phosphodiesterase 4B)
- PEG10 (paternally expressed 10)
- PHLDA2 (pleckstrin homology like domain family A member 2)
- PLK1 (polo like kinase 1)
- PLLP (plasmolipin)
- POSTN (periostin)
- PRAME (PRAME nuclear receptor transcriptional regulator)
- PTPRC (protein tyrosine phosphatase receptor type C)
- PTX3 (pentraxin 3)
- RAB4A (RAB4A, member RAS oncogene family)
- RGS1 (regulator of G protein signaling 1)
- ROBO1 (roundabout guidance receptor 1)
- S100A2 (S100 calcium binding protein A2)
- SDC2 (syndecan 2)
- SLC39A8 (solute carrier family 39 member 8)
- SPON1 (spondin 1)
- SRGN (serglycin)
- ST6GAL1 (ST6 beta-galactoside alpha-2,6-sialyltransferase 1)
- TARP (TCR gamma alternate reading frame protein)
- TES (testin LIM domain protein)
- TGM2 (transglutaminase 2)
- TNC (tenascin C)
- WT1 (WT1 transcription factor)

Decreased expression (49):
- ADIRF (adipogenesis regulatory factor)
- ARMCX2 (armadillo repeat containing X-linked 2)
- ARMCX6 (armadillo repeat containing X-linked 6)
- ATP6V1D (ATPase H+ transporting V1 subunit D)
- BEX1 (brain expressed X-linked 1)
- BMP2 (bone morphogenetic protein 2)
- BTG2 (BTG anti-proliferation factor 2)
- CA2 (carbonic anhydrase 2)
- CD24 (CD24 molecule)
- CDKN2A (cyclin dependent kinase inhibitor 2A)
- CEACAM5 (CEA cell adhesion molecule 5)
- CELF2 (CUGBP Elav-like family member 2)
- ECM1 (extracellular matrix protein 1)
- EZR (ezrin)
- FIS1 (fission, mitochondrial 1)
- FLRT3 (fibronectin leucine rich transmembrane protein 3)
- FMO2 (flavin containing dimethylaniline monoxygenase 2)
- GPX1 (glutathione peroxidase 1)
- H1-2 (H1.2 linker histone, cluster member)
- H2AC6 (H2A clustered histone 6)
- H4C3 (H4 clustered histone 3)
- IGFBP5 (insulin like growth factor binding protein 5)
- KLK12 (kallikrein related peptidase 12)
- KRT20 (keratin 20)
- KRT23 (keratin 23)
- LPCAT1 (lysophosphatidylcholine acyltransferase 1)
- MINDY1 (MINDY lysine 48 deubiquitinase 1)
- MME (membrane metalloendopeptidase)
- MTCL1 (microtubule crosslinking factor 1)
- MZB1 (marginal zone B and B1 cell specific protein)
- PLAGL1 (PLAG1 like zinc finger 1)
- PLBD1 (phospholipase B domain containing 1)
- PLEKHJ1 (pleckstrin homology domain containing J1)
- PRSS2 (serine protease 2)
- PTGIS (prostaglandin I2 synthase)
- PXDN (peroxidasin)
- REG1A (regenerating family member 1 alpha)
- RETREG1 (reticulophagy regulator 1)
- RGS5 (regulator of G protein signaling 5)
- RHCG (Rh family C glycoprotein)
- SC5D (sterol-C5-desaturase)
- SCD (stearoyl-CoA desaturase)
- SEL1L3 (SEL1L family member 3)
- SERPINE2 (serpin family E member 2)
- SFTPB (surfactant protein B)
- SPINK1 (serine peptidase inhibitor Kazal type 1)
- SPRR3 (small proline rich protein 3)
- SRRM2 (serine/arginine repetitive matrix 2)
- ZBED2 (zinc finger BED-type containing 2)

Gene set: BRD-K70511574_sunitinib_HCC515_24_h_0.04_um
